Gene list: LUZP1
Organism: Homo sapiens
Source: Harmonizome dataset CM4AI KOLF21J CRISPRi Gene Perturbation Atlas
Set type: gene perturbation
Association: gene-gene perturbation associations by differential expression of gene A following perturbation of gene B
Measurement: gene expression by RNA-seq
leucine zipper protein 1. This gene encodes a protein that contains a leucine zipper motif. The exact function of the encoded protein is not known. In mice this gene affects neural tube closure. Alternative splicing results in multiple transcript variants. [provided by RefSeq, Dec 2008] (NCBI Entrez Gene Database, 7798)

Increased expression (233):
SNTN, PCDHB8, DBH, PRH2, MEIS2, SEC14L3, SPACA5, RAX, C1QTNF1, MYO16, APOH, ADRA1B, SPMIP7, MBOAT4, IRX4, ABCD2, LY9, FGF10, MAGED4, F2, OR7A17, SPINK14, C2orf80, ADH1B, TNFSF10,
TAL2, MYOM2, GIMAP4, TNIP3, ACVRL1, SERF1A, UNC45B, UNC45A, TRPV6, RFX6, HBZ, HOXB1, GRM6, GALE, ABRA, TRPV5, ICAM2, AOC1, TCN1, ANGPTL6, RNASE6, DDX53, TAS2R13, TAS2R10, BMP1,
BMP3, XCR1, ACY3, KCNU1, GPAT2, GAD2, TAS2R41, HBA1, SPMIP11, TREX2, RDH8, TSPAN1, ZNF705A, C7, CLDN22, S100B, FAM186A, C1QTNF9, KLRF2, OR2T8, PLEKHA2, SPMIP1, ERLN, WASL-DT, C17orf113,
LOC124902436, ALPG, RIOX1, HAO2, YIPF7, CYP21A2, TPTE, AWAT2, TLR1, SLC6A3, SLC5A7, NPAP1, FAM167A, IYD, PCDHB6, PKP1, CASP4, OR10A6, ADTRP, SLC6A2, HBA2, TACSTD2, DNASE2B, CXCL16, NR1I3,
KLHL30, LIPF, OR2A2, CPNE6, PRB1, TBX20, PERM1, SLC13A1, DPM2, ODF1, PCDHGA3, CYP26B1, P2RX2, FBXO47, EGR3, CXADR, CD5L, TEX26, SERINC4, RSPRY1, CST1, KCNF1, BTNL3, WDR47, TBC1D10C,
PRM1, CALHM1, LRRC15, PTPN22, CALR3, LMX1A, PPP1R27, C10orf105, ZNF831, EVI2A, NPM2, SRD5A2, GOLGA8R, WNT10B, CASQ1, GJE1, TG, ANKRD55, PCDHGC5, DAW1, RGS8, CLEC1A, RBBP8NL, LMAN1L, FOXS1,
SLFN12L, EPX, PCDHGB5, RNF223, APOF, RORC, SERPIND1, NPAS4, PXT1, ALDH1L2, KRT16, CMTM5, PCDHGB2, NPPA, MR1, SDSL, RSAD2, CCL24, FNDC9, ERP27, C4BPA, LY6G5C, PRSS54, CALML6, DMRTC1,
LST1, NME1, GBX1, DNAJC21, TRMO, MANSC4, NPIPA6, DUSP9, MORN5, FBXO38, SPON2, PITX3, PTGFRN, GRIN1, ZNF835, PRR22, SPDL1, FBXO30, GPC4, ACSM6, MTRF1, GPR157, ZNG1E, METTL3, COPS5,
UBE2L3, AIM2, SLC35E1, HYAL2, KLHL42, DNER, CBS, TRRAP, BMAL1, FGF13, GEM, EPHX3, KCNK10, DDX6, KIAA0513, MAP1LC3B, TRAPPC6A, TRIM4, GDPD1, WDFY2, MARCHF11, NAAA, BBS7, CSRNP3, POM121,
SPTAN1, GTPBP10, HMBS, KCNG2, CALHM6, ABLIM2, MRPS25, MMUT

Decreased expression (97):
FIBIN, NWD2, LUZP1, TMPRSS11E, TGFB2, GIP, RBM24, BTNL8, CCDC68, PLA2G10, PCDHB10, RUFY4, C10orf90, ARL16, TM9SF3, NELL1, TBPL2, IZUMO1, LDHC, HORMAD2, SCARB1, PCDHB3, ATG9B, HSD3B7, MOCS1,
HGD, CCNP, CYP3A7, UCMA, AKNAD1, IL21R, CD53, ADGRD1, GSTT2B, DQX1, JADE1, TAFA3, NUB1, KYNU, ENTPD3, OLFML1, PRRT2, FNBP4, VASP, MUC3A, MRPL19, NCAPH, AGFG1, UBXN4, MYH7B,
IGF2BP2, CPVL, CNN2, ANKLE2, NALCN, MOGS, AKAP6, NEXMIF, CA2, KCNMB4, NAXD, PCIF1, UST, APOC1, CPN1, KIF2C, AP2A1, GCH1, DPH5, YTHDF3, TIAL1, DPEP3, EEF2, NME2, PPP2R2C,
CTF1, ISG20L2, TBC1D25, CDC42EP4, ADAMTSL3, AQP11, HAUS4, DNAH14, OLFM3, MASP2, ANAPC15, CCDC90B, CLIP2, ESRRG, LLPH, APOOL, NUTM2G, SNX31, PILRA, KCNMB2, FAH, DAZL
